Organism: Homo sapiens
Source: Enrichr library Gene Perturbations from GEO
Set type: genes differentially expressed after knockdown, knockout, mutation or overexpression of the named gene
Resource: http://www.ncbi.nlm.nih.gov/geo/

Up-regulated or higher (303):
AAMDC ACKR3 ACTA2 ADGRL2 AGPAT5 AIF1L ANXA2P1 ANXA3 ARHGAP32 ARHGDIB ARHGEF10 ARID5B ARL16 ARRDC1 ASAH1 BAMBI BMP1 BPHL BRD3 BTBD2 C1orf198 C9orf78 CARD10 CCAR2 CCDC106
CCDC62 CCDC9B CDC123 CDH4 CDK9 CDKN1B CENPB CFD CHPF CITED2 CLIC3 CNOT7 CNTNAP1 COL11A1 COL16A1 COL5A1 COL8A1 COLGALT1 CRK CRYAB CSNK1D CST6 CTSB CTSC CYBC1
DACT1 DCBLD1 DCBLD2 DCTD DDIT4 DDRGK1 DENND1A DENND2A DLC1 DNAJB6 DNM3 DPM2 DYNC2I2 DYNLT2B EDN1 EFHC1 EIF2AK4 ENG EPCAM ERICH1 ETS1 F2RL2 FAAP100 FAM171A1 FAM220A
FAM234A FASN FAT1 FBN2 FBXW5 FDFT1 FGFRL1 FJX1 FKBP1A FLRT3 FNBP1 FRAS1 FRMD5 FSCN1 FZD2 GCAT GEMIN4 GJC2 GLIPR1 GLOD4 GLRB GNG11 GP6 GPRC5A GSTK1
GSTM4 GSTT1 H4C3 HAPLN1 HAT1 HIKESHI HMGB2 HPF1 IDH3B IFI30 IFNGR2 IGFBP7 IL10RB INPP5E INTS10 IRX4 KAT6A KCNH3 KDELR2 KLK5 KLK6 LAMB2 LAYN LCTL LFNG
LOC283070 LRRC14 LRRC4C LRRN1 LY96 MAN1B1 MAP1LC3C MAP3K1 MARCKSL1 MATN2 MDK METRN MEX3D MIMS2 MIR181A2HG MIS18A MN1 MPND MRM3 MRPL12 MRPL41 MRPS26 MRPS33 MRPS7 MSI2
MSMO1 MSRB2 MXRA7 MYL2 MYO1C MYOM2 NACC2 NCSTN NDUFA8 NDUFB2 NEDD8 NEIL2 NEK6 NFXL1 NIBAN2 NMT2 NMU NREP NSMF NTM NUP214 NXN OCIAD2 OLFML2A P3H4
P4HA1 P4HB PALLD PAXX PBX3 PCDHB5 PCM1 PCYOX1 PDGFRL PGAP6 PHLDA1 PHPT1 PKIB PLAC8 PLAT PLAUR PLCXD1 PMPCA POLB PRAG1 PRICKLE1 PRSS8 PSD3 PTRH1 QRFPR
R3HCC1 RABEPK RABGAP1 RABL6 RC3H2 REV1 RGS7 RIN2 RIPOR2 RNASET2 RNF24 RPL7A RWDD4 SAP30 SBK1 SCAF4 SCG5 SCNN1A SEC61A2 SEMA3A SEMA3F SEPTIN9 SERF2 SERPINH1 SH3D19
SH3RF1 SHOC1 SHROOM3 SIRPA SLC17A5 SLC1A3 SLC25A37 SLC2A4RG SLC2A8 SLC33A2 SLC38A10 SMIM19 SNAI2 SNAPC4 SNORD16 SNRPB SNRPB2 SOD1 SOX4 SOX9 SPARC SPCS3 SPTAN1 STK35 STRA13
STT3A SUN1 SURF4 TCN1 TDRP TEAD2 TGFB2 TIMM22 TIMP2 TLCD3A TM4SF18 TMEM141 TMEM165 TMEM244 TMEM45A TMEM94 TNNT2 TNS3 TRNP1 TTYH3 TUSC3 TXNIP TYRO3 UCK1 UNC13D
UPF3A URM1 VAMP8 VASN VEGFC VGLL4 VPS18 VPS28 WDR45B YWHAE ZDHHC2 ZFHX3 ZFP82 ZMYND19 ZNF260 ZNF415 ZNF428 ZNF462 ZNF480 ZNF503 ZNF585A ZNF585B ZNF680 ZNF69 ZNF83
ZSCAN18 ZXDB ZYX

Down-regulated or lower (297):
ABCB1, ACYP1, ADAP2, ADORA2B, AFP, AK4, AKR1C3, ALDOC, ALPL, AP4E1, AP5M1, APMAP, APOBEC3B, ARHGAP21, ARHGAP28, ARMC1, ARMCX2, ASNS, ASS1, ATP6V1A, ATP6V1D, AURKB, AXIN2, BACC1, BCYRN1,
BEX5, BHLHE40, BLOC1S6, BMI1, BMP2, BMP7, BNIP2, BNIP3L, BORCS6, C1QBP, C4BPB, CA2, CADM1, CALB2, CAMK1, CAMK2N1, CBS, CBX6, CBX7, CCDC14, CCL2, CCL26, CD68, CDCA2, CDCA4,
CDK2AP2, CDKN3, CEP152, CEP55, CGNL1, CHRNB1, CIPC, CKMT1A, CNRIP1, COBLL1, COL6A3, COMMD10, COPS3, COQ2, COQ8A, COX17, CRIPT, CST3, CTDSP2, CUL2, CXCL14, CYB5D1, CYP24A1, CYP2J2, DCK,
DDIAS, DEPDC1B, DLGAP5, DLST, DOCK10, DPYSL3, DSCC1, DUT, E2F2, EEF1A2, EFEMP1, EGR1, EI24, EIF5A, ELAC2, ELP3, ENC1, EPB41L3, ETV4, ETV5, FAM241A, FIGNL1, FKBP4, FOS, FSTL1,
FXYD6, FZD10, GCLM, GFPT2, GLMP, GMFB, GPRASP2, GSTO2, H1-2, H2AC11, H2AC18, H2AC20, H2AC21, H2AC6, H2AC7, H2AJ, H2BC11, H2BC12, H2BC21, H2BC4, H2BC5, H2BC6, H3C10, H3C4, H4C14,
H4C5, H4C8, HACD2, HMOX1, HMX2, HOXC8, IGFL2, IGSF3, IL17RB, IMPDH2, IRF8, ITGAE, ITGB2, JAM3, JOSD1, JPH3, KCNG1, KCNIP3, KCTD9, KIF5B, KISS1, KLF2, KPNA1, KRT34, KRT75,
LAMA1, LEMD1, LHFPL6, LIAS, LMO4, LTBP2, LYSMD2, MAGEA4, MAPK6, MARCO, MASTL, MFAP5, MGAT3, MICAL2, MIEF1, MIS12, MIX23, MKKS, MLPH, MPP7, MTHFD2, MTMR14, MTPAP, MYEOV, MYLK,
NAA38, NAPG, NDRG1, NEFL, NET1, NNMT, NRIP3, NUP62CL, NUP88, NXPH2, OAF, OLFM1, PADI4, PAGE2B, PARP9, PBK, PCOLCE, PCOLCE2, PDHX, PDPN, PEG3, PELI2, PFN1, PI3, PIGH,
PIM1, PIMREG, PIR, PLAAT1, PLEK2, PMP22, PNMA2, PNMA3, PNMA6A, PNPO, POLQ, POMT2, PPFIBP2, PPRC1, PRAME, PREPL, PRTFDC1, PSG9, PSMB6, RAB15, RAB3IL1, RALBP1, RBP1, REEP1, RFTN1,
RGS16, RGS17, RHBDL3, RNASE1, RNASEK, RNF167, RPA1, RPS19BP1, RRAGD, RXYLT1, S100A4, S100A6, SACK1D, SAT2, SBSPON, SCML1, SCO1, SEC11C, SEC22A, SERPINA3, SGPP1, SGSM2, SH3PXD2A, SLC27A2, SLC30A3,
SLC30A9, SLC49A4, SLC7A1, SLCO2A1, SMIM14, SPANXD, SPPL2A, SRGN, STX8, SUCLG1, SUGCT, SUN2, SUSD4, SYS1-DBNDD2, SYT11, TAP1, TCEAL2, TENT5C, TGFBI, THBS4, THEM6, THOC1, TINF2, TLCD3B, TMEM181,
TMEM200A, TMOD1, TMSB15A, TMX4, TNFRSF14, TOMM22, TRAPPC1, TST, TUBA3E, TUBB2B, UBB, UBE2K, UGDH, UGT8, VAMP5, WNT3A, WRAP53, YBX2, ZDHHC23, ZNF488, ZPBP, ZZEF1

Gene list: PPRC1 Partial Depletion human GSE14428 sample 590
Study: GSE14428
